Set: Genes Up-Regulated In Meclizine Treated STHdhQ111 Vs Control GSE129143
Species: Mus musculus
Database: Enrichr library HDSigDB Mouse 2021
Study: GSE129143
Set type: gene signatures collected for Huntington's disease research
Resource: https://www.hdinhd.org/

Genes (1385):
Aasdhppt, Aatf, Abcb6, Abcb8, Abcc4, Abce1, Abcf2, Abhd15, Abhd5, Abitram, Abraxas1, Acer3, Acot1, Acot13, Acp1, Acp6, Acsf3, Adamts14, Adgrv1, Adh5, Adh7, Adi1, Afg3l2, Agap1, Agk,
Agpat5, Ahsa1, Aig1, Aimp1, Aimp2, Ak4, Ak6, Akap1, Akna, Akt1s1, Aldh18a1, Aldh1l2, Aldh3a2, Aldh7a1, Alg1, Alg11, Alg5, Alg8, Aloxe3, Alyreffm7, Amz1, Amz2, Anapc15-ps, Anapc16, Angel2,
Angptl6, Ank2, Ankrd1, Ankrd12, Ankrd13b, Ankrd49, Anp32b, Anxa3, Apba3, Apex1, Apmap, Apobec1, Aprt, Aptx, Areg, Arfrp1, Arhgap12, Arhgap22, Arhgap33, Arhgef2, Arid5a, Arih2, Arl14ep, Arl8b, Arpc5l,
Asah1, Asb3, Ascc1, Ascc2, Asns, Ass1, Atad1, Atad3a, Atf1, Atf3, Atf4, Atf5, Atf6, Atg10, Atg12, Atg3, Atic, Atp1b3, Atp2a3, Atp6ap1, Atp6ap2, Atp6v0b, Atp6v1b2, Atp6v1c1, Atp6v1d,
Atp6v1f, Atp6v1g1, Atp6v1h, Atr, Atxn2l, Aven, Avil, Azin1, B3galnt2, B4galnt2, B4galt4, Bag1, Bag5, Banf1, Bax, Bbs5, Bcap29, Bcat1, Bccip, Bckdhb, Becn1, Bend3, Bet1, Bet1l, Bmyc,
Bnip1, Bod1, Brd3os, Btg1, Bzw2, C1qbp, Cab39, Cactin, Calcrl, Calu, Camk1, Camk2n2, Canx, Casp4, Cbarp, Cbr4, Cc2d1b, Ccdc107, Ccdc127, Ccdc137, Ccdc3, Ccdc47, Ccdc59, Ccdc91, Ccnd2,
Ccnh, Ccnq, Ccny, Cct2, Cct4, Cct5, Cd164, Cd320, Cd63, Cdc42se2, Cdca7, Cdk4, Cdk8, Cdkn2aip, Cdpf1, Cdsn, Cebpb, Cebpg, Cenpv, Cep126, Cep57, Cep63, Cep78, Cep83, Cers2,
Cfl2, Chac1, Chchd10, Chchd3, Chchd4, Chchd6, Chchd7, Chd1l, Chd2, Chd5, Chek1, Chka, Chmp2b, Chrac1, Ciart, Cinp, Cisd2, Clcn3, Clcn4, Clcn7, Cldn12, Clic4, Clint1, Cln5, Cln8,
Clpp, Clptm1l, Cluh, Cmss1, Cmtr2, Cnbp, Cndp2, Cnppd1, Cnpy2, Coasy, Commd3, Commd6, Commd7, Commd8, Comtd1, Coprs, Cops7a, Coq10a, Coq2, Coq5, Coro2b, Cox10, Cpeb2, Cpne8, Cpox,
Cpsf3, Cpsf4, Cr1l, Crabp2, Crcp, Creg1, Crlf2, Crls1, Crppa, Cry1, Csgalnact2, Cstb, Cth, Ctns, Ctsa, Ctsb, Ctsd, Ctsl, Cul2, Cul5, Cwc27, Cxadr, Cyb561, Cyb5r1, Cyc1,
Cyp20a1, Czib, Dcbld2, Dctd, Ddi2, Ddit3, Ddit4, Ddr2, Ddrgk1, Ddx18, Ddx21, Ddx27, Ddx31, Ddx52, Ddx54, Ddx59, Dennd4a, Denr, Derl1, Desi1, Dgat2, Dgkd, Dgkh, Dhfr, Dhps,
Dhrs3, Dhrs7, Dhrs7b, Dhrs9, Diablo, Dip2c, Dis3, Dkc1, Dld, Dnaja3, Dnajb9, Dnajc1, Dnajc11, Dnajc2, Dnajc27, Dnal4, Dnph1, Dohh, Dph2, Dph3, Dph5, Dph6, Dpm2, Dpp7, Drg2,
Dtd1, Dtnbp1, Dtwd1, Dtwd2, Dus2, Dus4l, Dusp3, Dusp4, Dusp9, Dym, Eaf1, Ears2, Ebna1bp2, Ecd, Ecsit, Eea1, Eef1a1, Eef1akmt4, Eef1b2, Eef1e1, Eef1g, Eef2, Efhd1, Eif1, Eif1ad,
Eif2b3, Eif2s1, Eif2s2, Eif3a, Eif3c, Eif3d, Eif3e, Eif3i, Eif3m, Eif4a1, Eif4ebp1, Eif5, Eif5a, Elovl4, Emc10, Emc4, Emc6, Emc7, Enpp2, Enpp5, Entpd5, Epop, Eps8, Ereg, Erich1,
Erlec1, Erlin1, Ermp1, Ern1, Ero1a, Esd, Etf1, Ets2, Etv5, Evi2a, Exosc1, Exosc5, Extl1, Fads3, Faf1, Fahd1, Fam110c, Fam114a2, Fam135a, Fam169a, Fam171b, Fam174c, Fam185a, Fam217b, Fam50a,
Fancl, Farsb, Fastk, Fau, Fbxl2, Fbxo42, Fbxo7, Fbxo9, Fbxw2, Fdx2, Fgf21, Fip1l1, Fitm2, Fkbp11, Fkbp1a, Fkbp4, Fktn, Flcn, Flrt1, Flvcr1, Fmr1, Fnip1, Fnip2, Fosl1, Foxj3,
Foxl1, Frrs1, Fth1, Fuca2, Fyn, G3bp1, Gaa, Gabarapl1, Gadd45a, Galk2, Galm, Gar1, Garem2, Gas5, Gata4, Gatc, Gch1, Gclc, Gdf15, Gdnf, Gemin5, Get3, Gfer, Gfra1, Gga2,
Ggnbp2, Ghitm, Gla, Glce, Glrb, Gnat2, Gne, Gng5, Gnl2, Gnl3, Gnpda1, Gnpnat1, Gnptg, Gns, Golga5, Golga7, Golt1b, Gorasp2, Got1, Gpatch4, Gpc1, Gpn2, Gpnmb, Gpr108, Gpr137b,
Gpr85, Gpt2, Gramd1b, Grem1, Grina, Grn, Grpel2, Gsdme, Gsr, Gsto1, Gtf2a1, Gtf2h1, Gtf2ird2, Gtf3a, Gtpbp10, Gtpbp2, Gtpbp4, Gys1, Hapln4, Hax1, Hbs1l, Hccs, Hdac4, Hddc2, Heatr1,
Helq, Hemk1, Hemk2, Herpud1, Herpud2, Hexa, Hgh1, Hhipl1, Hibadh, Hilpda, Hk2, Hlf, Hmga1, Hmga2, Hmox1, Hnrnpa3, Hnrnpab, Hnrnpf, Hook2, Hoxb9, Hps3, Hscb, Hsd17b12, Hsdl1, Hsp90ab1,
Hsp90b1, Hspa14, Hspa4, Hspa5, Hspa9, Hspb6, Hspd1, Hspe1-rs1, Htatip2, Htra1, Hus1, Hyou1, Iah1, Iba57, Ifrd1, Ifrd2, Ift172, Ift52, Igfbp3, Igfbp4, Il18rap, Il1rn, Immp2l, Imp3, Imp4,
Impact, Ing3, Inip, Inpp5b, Insyn1, Ipo4, Ipo5, Ipo7, Irak1bp1, Itfg2, Itgb1bp1, Itgb2l, Itgb7, Itpk1, Itpr2, Ivns1abp, Jade1, Jade3, Jagn1, Jdp2, Jmy, Josd2, Jtb, Kansl2, Kat14,
Kat8, Kazn, Kcnk5, Kcnq1ot1, Kctd15, Kdelr3, Kdsr, Klf4, Klf9, Klhdc1, Klhl21, Klhl22, Krr1, Krtcap2, Lactb2, Lamp1, Lamp2, Lamtor1, Lamtor3, Lap3, Larp1, Larp1b, Las1l, Lck, Lcorl,
Ldlrad3, Lemd2, Leprotl1, Lgals3, Lhfpl2, Llph, Lmbrd1, Lmo4, Lonp1, Lonrf1, Lonrf3, Lrp8, Lrpprc, Lrrc27, Lrrc59, Lsg1, Ltv1, Lyar, Lyplal1, Lyrm4, M6pr, Maff, Mafg, Mafk, Mak16,
Maoa, Mapda, Mapkapk5, Marchf8, Mars1, Maz, Mbd2, Mbd3, Mcfd2, Mcm2, Mcm8, Mcoln1, Mcrip2, Mdfic, Mecr, Med10, Med8, Memo1, Mettl1, Mettl22, Mettl25, Mettl3, Mff, Mfsd1, Mgll,
Mgst1, Mia2, Mib2, Mid1ip1, Mif, Mios, Mipol1, Mknk1, Mmp19, Mob1a, Mospd1, Mphosph10, Mphosph6, Mpv17, Mreg, Mroh1, Mrpl2, Mrpl24, Mrpl27, Mrpl3, Mrpl47, Mrpl57, Mrps10, Mrps17, Mrps18b,
Mrps22, Mrps23, Mrps27, Mrps28, Mrps30, Mrps5, Mrrf, Mrto4, Msi1, mt-Ty, Mtbp, Mtch2, Mtdh, Mterf3, Mtfr1, Mtfr1l, Mtg1, Mthfd1, Mthfd1l, Mthfd2, Mtln, Mtm1, Mtr, Mtres1, Mtrr,
Mybbp1a, N4bp2l1, Naa25, Naa50, Nabp1, Naca, Nadk, Naf1, Naga, Naglu, Nagpa, Nap1l1, Napa, Nars2, Nat10, Naxd, Ncbp1, Nceh1, Ncln, Ncoa4, Ndel1, Ndfip2, Ndrg1, Ndufaf4, Nek1,
Neo1, Neu1, Nfe2l1, Nfil3, Nfkbil1, Nfu1, Nfx1, Nfxl1, Nhlrc3, Nhp2, Niban1, Nid1, Nif3l1, Nip7, Nkain1, Nle1, Nme2, Nme6, Noa1, Noc2l, Noc3l, Noc4l, Nol12, Nol9, Nolc1,
Nomo1, Nop14, Nop16, Nop2, Nop56, Nop58, Nop9, Npc1, Npm1, Npm3, Nr1d2, Nr2c2ap, Nrip2, Nsa2, Nsun2, Nsun3, Nsun5, Nt5e, Nubp1, Nucb2, Nucleolin, Nudcd1, Nudcd2, Nudt5, Nudt9,
Nufip1, Nup188, Nup210, Nup37, Nup43, Nup54, Nup62, Nupr1, Nus1, Odc1, Odr4, Ofd1, Ogdhl, Ola1, Optn, Orc2, Orc4, Osbpl2, Oser1, Osgin2, Otub2, Oxnad1, P2rx4, P2ry2, Pa2g4,
Pabpc1, Pabpc4, Pag1, Paox, Pappa2, Paqr3, Pard6a, Parl, Parn, Pbdc1, Pcgf6, Pck2, Pcolce2, Pcsk6, Pdcd2, Pde4dip, Pdgfa, Pdia6, Pdxk, Pdxp, Pecr, Pemt, Pes1, Pex12, Pex7,
Pgam5, Pgap3, Pgk1, Pgls, Phb2, Phf10, Phgdh, Phospho1, Piezo1, Pigw, Pim3, Pip4p1, Pla2g12a, Plagl1, Plaur, Plbd2, Plekha3, Plk3, Plp1, Plpp2, Pmm1, Pno1, Pnpla8, Poglut3, Pole3,
Pole4, Polr1c, Polr1f, Polr2m, Polr3d, Polr3e, Polr3h, Pon2, Porcn, Ppan, Pparg, Ppargc1a, Ppef1, Ppib, Ppid, Ppie, Ppif, Ppip5k2, Ppm1a, Ppm1h, Ppp1r15a, Ppp1r15b, Pprc1, Prdm5, Prdx6,
Prelid3b, Prep, Prg4, Prkce, Prkg2, Prmt3, Prmt7, Prpsap2, Prrc1, Prune2, Prxl2c, Psap, Psat1, Psmc2, Psmc6, Psme3, Psmg1, Psmg2, Psmg4, Psph, Ptges3, Ptp4a1, Ptp4a2, Ptp4a3, Ptpmt1,
Ptprg, Ptrh1, Ptrh2, Pttg1ip, Pum3, Pus1, Pus3, Pvr, Pvt1, Pwp1, Pwp2, Pycr1, Qdpr, Qsox2, Qtrt1, Qtrt2, Rab28, Rab34, Rab39b, Rab5if, Rabep1, Rabggtb, Rabif, Rack1, Rad1,
Rad17, Rad9a, Rae1, Rai14, Ramp3, Ran, Ranbp1, Ranbp9, Rars2, Rassf5, Rbbp8, Rbck1, Rbm17, Rbm19, Rbm3, Rbm34, Rbm39, Rbm7, Rbpms, Rcbtb1, Rcc1, Rcc1l, Rcc2, Rchy1, Rcl1,
Rdh13, Recql4, Reep6, Repin1, Ret, Rexo2, Rfesd, Rhbdd1, Rhbdd3, Rhobtb2, Rhoq, Ric8a, Riok2, Riox1, Riox2, Rmc1, Rnaseh1, Rnf11, Rnf130, Rnf146, Rnf149, Rnf157, Rnf187, Rnf220, Rnf7,
Rnmt, Rock2, Rora, Rpf2, Rpia, Rpl10a, Rpl12, Rpl13a, Rpl14, Rpl15, Rpl17, Rpl18, Rpl19, Rpl21, Rpl22, Rpl22l1, Rpl23, Rpl23a, Rpl27, Rpl27a, Rpl28, Rpl29, Rpl30, Rpl32, Rpl36,
Rpl37rt, Rpl4, Rpl5, Rpl6, Rpl7a, Rpl8, Rpl9, Rplp0, Rpn1, Rpp14, Rpp25, Rpp38, Rpp40, Rps10, Rps11, Rps13, Rps14, Rps15a, Rps16, Rps17, Rps18, Rps19, Rps2, Rps20, Rps23,
Rps26, Rps27a, Rps3, Rps4x, Rps5, Rps6, Rps6ka2, Rps7, Rps8, Rps9, Rpsa, Rraga, Rragb, Rragc, Rragd, Rrm2b, Rrp12, Rrp15, Rrp1b, Rrp9, Rrs1, Rsl1d1, Rsl24d1, Rtn4r, Rtraf,
Rusc2, Ruvbl2, Rxylt1, Samd8, Sar1b, Sash1, Sat1, Scamp4, Scarb2, Sclt1, Sco2, Scpep1, Sdad1, Sdf2l1, Sdr39u1, Sec11c, Sec24a, Sec61a1, Seh1l, Sel1l, Selenoi, Sephs2, Septin3, Serp1, Serpinf1,
Sesn2, Set, Sft2d2, Sgf29, Sgpl1, Sgtb, Sh3bgrl2, Shc2, Shc4, Shmt1, Shmt2, Shtn1, Siah2, Sil1, Sinhcaf, Siva1, Slc16a1, Slc19a1, Slc19a2, Slc1a4, Slc1a5, Slc20a2, Slc22a23, Slc25a28, Slc25a30,
Slc25a33, Slc25a37, Slc25a39, Slc25a40, Slc25a44, Slc25a46, Slc25a5, Slc25a51, Slc2a1, Slc30a3, Slc30a4, Slc30a9, Slc35a1, Slc35b1, Slc35f2, Slc35h1, Slc38a1, Slc38a2, Slc38a7, Slc39a11, Slc39a6, Slc39a7, Slc3a2, Slc43a3, Slc4a11,
Slc5a6, Slc61a1, Slc6a17, Slc6a8, Slc6a9, Slc75a1, Slc7a1, Slc7a11, Slc7a3, Slc7a5, Slc9a8, Slc9a9, Slco4a1, Slit3, Sltm, Smad1, Smad2, Smg9, Smim10l1, Smim13, Smim20, Smndc1, Smox, Smurf1, Smyd2,
Smyd3, Smyd5, Snai2, Snhg15, Snhg5, Snhg6, Snhg8, Snrnp27, Snu13, Snupn, Snx10, Snx5, Soat1, Socs2, Socs6, Spata2, Spg21, Spns1, Spopl, Spring1, Spryd7, Sptlc1, Sqor, Sqstm1, Srd5a3,
Srfbp1, Srgap1, Srm, Srprb, Srsf6, Srxn1, Ss18l2, Ssbp1, Ssr4, Ssrp1, Stam, Stambpl1, Stard3nl, Stard5, Stard7, Stau2, Stbd1, Stc2, Steap1, Steap3, Stim2, Stk39, Strap, Strbp, Stt3a,
Stx3, Suclg2, Sumo3, Syncrip, Sys1, Syt7, Tada2a, Taf15, Taf1a, Taf1b, Taf1c, Taf1d, Taf4b, Taf5l, Tapt1, Tarbp1, Tars2, Tatdn1, Tbc1d2, Tbc1d31, Tbc1d5, Tbce, Tbcel, Tbpl1, Tbrg4,
Tcea1, Tcof1, Tefm, Tenm4, Tent2, Tex264, Tfam, Tfap4, Tfb2m, Tfrc, Tgif1, Them4, Thoc1, Thumpd1, Thumpd3, Thyn1, Tigar, Tigd2, Timm10, Timm23, Timm44, Timm9, Timmdc1, Tlk2, Tm9sf2,
Tma16, Tmco1, Tmed1, Tmed2, Tmed3, Tmem117, Tmem120b, Tmem126a, Tmem144, Tmem147, Tmem150a, Tmem154, Tmem161a, Tmem186, Tmem192, Tmem209, Tmem234, Tmem238, Tmem268, Tmem33, Tmem38b, Tmem39a, Tmem42, Tmem68, Tmem70,
Tmem86a, Tmem97, Tmx1, Tnfaip2, Tom1, Tomm20, Tomm40, Tomm5, Tomt, Top1mt, Tpp1, Tprkb, Tpt1, Tra2a, Trib3, Trim27, Trim35, Trim37, Trim44, Trim46, Trip13, Trmo, Trmt1, Trmt10a, Trmt10c,
Trmt112, Trmt6, Trmt61a, Trnp1, Trnt1, Trub1, Tsen54, Tsfm, Tsku, Tspan4, Tsr1, Tti2, Ttll11, Tubb3, Twnk, Txn2, Txndc9, Txnl4a, Txnrd1, Txnrd3, Tyw3, Uap1l1, Uba3, Uba5, Ubac2,
Ubb, Ube2e1, Ube2i, Ube2k, Ube2q2, Ube2w, Ublcp1, Ubxn4, Ubxn8, Uchl3, Ufl1, Ufsp2, Ugcg, Uimc1, Umps, Unc5b, Ung, Upf3a, Uqcrq, Uri1, Usb1, Usf2, Usp10, Usp16, Usp36,
Usp39, Utp14a, Utp15, Utp18, Utp23, Utp25, Uxt, Vapa, Vegfa, Vegfb, Vldlr, Vma12, Vps26a, Vps35, Vps8, Vti1a, Washc5, Wdr12, Wdr3, Wdr36, Wdr4, Wdr41, Wdr43, Wdr46, Wdr73,
Wdr74, Wdr75, Wdr77, Wdr89, Wfs1, Wipi2, Wnt7a, Wwp1, Xbp1, Xdh, Xpot, Xrcc5, Xrcc6, Xylb, Ybx1, Ybx3, Yif1b, Yipf6, Ypel5, Yrdc, Zbtb18, Zbtb21, Zbtb44, Zcchc9, Zdhhc6,
Zfand2a, Zfas1, Zfyve9, Zmynd19, Znrd2, Znrf2, Zpr1, Zrsr2-ps1, Zyg11b, Zzz3
